# BRD-K18724229_-666_HEPG2_6.0_h_10.0_um

Organism: Homo sapiens
Source: Harmonizome dataset LINCS L1000 CMAP Signatures of Differentially Expressed Genes for Small Molecules
Set type: small molecule perturbation
Association: gene-small molecule associations by differential expression of gene following small molecule perturbation
Measurement: gene expression by L1000 assay

Increased expression (44):
- 1060P11.3
- ANKRD10 (ankyrin repeat domain 10)
- ATF5 (activating transcription factor 5)
- C1QB (complement C1q B chain)
- CD14 (CD14 molecule)
- CD163 (CD163 molecule)
- CES1 (carboxylesterase 1)
- CSNK2A2 (casein kinase 2 alpha 2)
- CTSS (cathepsin S)
- CYFIP1 (cytoplasmic FMR1 interacting protein 1)
- CYP2A6 (cytochrome P450 family 2 subfamily A member 6)
- EGR2 (early growth response 2)
- F13A1 (coagulation factor XIII A chain)
- GOLM1 (golgi membrane protein 1)
- GRB14 (growth factor receptor bound protein 14)
- HMGCR (3-hydroxy-3-methylglutaryl-CoA reductase)
- HPGD (15-hydroxyprostaglandin dehydrogenase)
- HSD11B1 (hydroxysteroid 11-beta dehydrogenase 1)
- IGF1 (insulin like growth factor 1)
- IGFBP6 (insulin like growth factor binding protein 6)
- INPP1 (inositol polyphosphate-1-phosphatase)
- KRCC1 (lysine rich coiled-coil 1)
- KRT5 (keratin 5)
- LAPTM5 (lysosomal protein transmembrane 5)
- MAFB (MAF bZIP transcription factor B)
- ME1 (malic enzyme 1)
- MKNK2 (MAPK interacting serine/threonine kinase 2)
- MS4A4A (membrane spanning 4-domains A4A)
- NBPF10 (NBPF member 10)
- NMU (neuromedin U)
- NOTCH1 (notch receptor 1)
- PCCA (propionyl-CoA carboxylase subunit alpha)
- PLTP (phospholipid transfer protein)
- RIMS3 (regulating synaptic membrane exocytosis 3)
- SCGB2A1 (secretoglobin family 2A member 1)
- SCNN1A (sodium channel epithelial 1 subunit alpha)
- SESN1 (sestrin 1)
- ST7 (suppression of tumorigenicity 7)
- SYT1 (synaptotagmin 1)
- TFF3 (trefoil factor 3)
- TMEM158 (transmembrane protein 158)
- VSIG4 (V-set and immunoglobulin domain containing 4)
- WLS (Wnt ligand secretion mediator)
- ZMAT3 (zinc finger matrin-type 3)

Decreased expression (43):
MX1, CFD, CHMP4A, CXCL5, S100P, FN1, WSB1, STC2, ELANE, MDK, ZNF586, BST2, S100A12, FGFR4, HLA-DQA1, MRPL12, MME, ZHX2, GPC3, RRP12, SLC39A4, ATP6V0E1, SLC6A14, PLAAT3, MSLN,
CHMP6, ASNS, NME4, AMDHD2, NFE2, DEPTOR, MCAM, VPS28, DGAT1, NEDD9, COL1A2, CEBPA, IFIT1, IFI44L, GABPB1, MID1, BOP1, RPS11
